Organism: Homo sapiens
Source: Harmonizome dataset LINCS L1000 CMAP CRISPR Knockout Consensus Signatures
Set type: gene perturbation
Association: gene-gene associations by differential expression of gene A following perturbation of gene B
Measurement: gene expression by L1000 assay

Increased expression (250):
HSPA1A, XIC, S100P, SMC1A, DHRS2, SERPINA1, CFB, CRYAB, POLR2D, TARP, SERPINB1, GCH1, ID4, AKR1C3, TM4SF1, ALDH1A1, MAL, STC2, DLK1, ARG2, IL17RB, AGT, RASGRP1, RHOB, NRCAM,
PLIN2, ICAM2, AZGP1, VCAM1, LCN2, SULT1C2, CHST2, EPCAM, ADIRF, BGN, PLBD1, BEX1, DCK, LYZ, TMEM176B, MT1M, QPCT, S100A12, SERPINB2, KLK6, SLC4A4, FAM107A, VDAC1, IFITM1, KDM6A,
MET, DACT1, KDELR3, ZNF423, PCNA, SPINT2, APOLD1, DYNLL1, CXCL12, TSPYL5, ABAT, CLDN10, PLLP, PUDP, ROBO1, BICC1, IL32, GAB2, MGLL, BEX4, CHMP4A, VNN1, UPP1, GPX2, KLF2,
MNAT1, ATG101, ANXA3, SPINK1, SASH1, FXYD2, RARRES2, MAST4, AKAP12, CCL4, SMAD7, PALM, GPC3, HERC5, SPRY2, ADGRG2, IFI27, SIRT3, NEFH, COX7A1, ALDH2, RGL1, VWF, CRCT1, RNF19B,
TNFAIP6, MTCL1, NPY1R, PGGHG, GAREM1, DAPK1, LGALS3BP, FYN, CD38, THBS4, HERC6, DPP4, PTPRN2, CRISPLD2, LTF, PDZK1IP1, AMDHD2, RNPS1, STEAP1, TMEM176A, RALBP1, TPD52L1, SPRR2B, LPAR6, EIF1AX,
PLSCR1, MGAM, CLIC3, RGS5, KCNE4, PDZK1, HTATIP2, AKR1C2, PEG3, BTF3P11, BCL2L2, FBLN5, OFD1, KLF6, ISG20, PIR, PEPD, UNC45A, FGFR3, PHLDA1, BCL2L1, ANK2, CDH1, PLK2, MSH6,
DUSP5, KAZN, ATF3, MRPS30, SOCS1, SPRY1, CNDP2, MAFF, SPINT1, TFF1, SRPK2, AOC1, CACNA2D2, PLAAT3, TIPARP, IL1R2, AKR1C1, CRK, IFIT3, NR4A1, TNNT1, KDM5C, KCNJ16, FGFR1, MYBPC1,
AMOTL2, TTC39A, TMPRSS11E, MUC5AC, TBCD, P3H2, VAMP2, MSH2, LGALS2, CYP1B1, BCAS1, CCN2, AXIN1, DOK5, TFPI, DDR2, MCM2, G0S2, GLDC, LEF1, ANPEP, LYPD1, EPS8L2, IL1R1, NT5C2,
DNAJB1, PNMA2, AHR, SNAPC1, JMJD6, IFRD1, CYP26B1, POLR2A, ANXA4, PHACTR2, SPRR3, AFG3L2, PCDH17, ARMCX1, H1-0, CHI3L2, LGR4, PDE4DIP, RBBP8, ASNS, FPR1, CPE, ATP2A3, ACAA2, RTN2,
STK38, VRK2, NRXN2, C2CD5, GADD45A, XAF1, DDIT3, SLC39A4, IL6, MXRA7, HSPH1, PYROXD1, GLS, NTS, PXDC1, S100A11, ENPP2, ARHGEF3, BCAT1, NSG1, MAF, SLC7A11, FAM110B, PRUNE2, RAB9A

Decreased expression (249):
RPS4Y1, KDM5D, EIF1AY, DDX3Y, NVL, COL4A5, DEGS1, GNAS, SCGB1A1, USP9Y, BCHE, APOD, JCHAIN, NETO2, GRB7, TMEM45A, CLDN8, SH3BGRL, FBXO28, PLAU, CAV1, ADH1B, ADORA2B, ALCAM, LGALS1,
RAI14, ACTG2, ADAM19, TMEM158, TTTY15, SOX11, CKAP4, DCUN1D4, CRYBG1, COPS7A, LTA4H, SCGB2A2, MLPH, BASP1, SLC75A1, UGT2B17, ATXN1, IFT57, GGCT, RNASE2, BZW2, TPSAB1, GREM1, FAM3C, ITPR1,
FABP4, CD200, KCNN4, LINC00623, TSEN2, C4BPA, TBC1D9B, SELENBP1, MAOA, CNIH4, ST6GAL1, CREB3L2, MXI1, ADH1C, CST6, RPL10, TUBA1A, YBX3, REEP1, APMAP, BPHL, ALDH3A2, IFI16, IMPDH2, HPCAL1,
MEF2C, ESD, XPO7, SDC1, NES, IGFBP2, MS4A12, RARRES1, FABP1, SLC43A3, SPARC, P4HA1, RPS9, GUSBP3, EDN3, ORC1, PLN, GANAB, CDC42EP3, ODC1, TTC3, OXA1L, OBSL1, CD9, CPA3,
AGPAT5, SUCLG2, SLC26A3, CYBRD1, CELSR1, ENO2, LAMC1, RBPJ, MYO1B, CRELD2, PXN, PTDSS1, IGSF3, POPDC3, KCNS3, RNH1, SFTPB, LMO3, RBM26, CCNB1IP1, TLK2, GPM6A, PPP3CA, NRN1, DPYSL3,
HHEX, RLIG1, APEX1, KCNN2, ICMT, THY1, CNR1, GAL, F12, GTF2H2B, MYH11, HSD17B6, CRIP2, SLC34A2, BICD1, APLP2, CD99, GARS1, EIF2AK2, EIF2D, COL4A2, ACTB, SETMAR, PHB2, CRABP2,
CETN2, CLCA2, BPIFA1, ANO1, NELL1, EIF3G, GEM, PAPSS1, RUBCNL, RPS6KA2, BANK1, DHRS3, CD44, TAF9B, DNMBP, SCGB2A1, GPR87, TRMT2B, TNS3, CYP4B1, TSC22D1, PJA2, COL4A6, GORASP2, PPA2,
TMEM255A, SLC6A15, CHST1, SLCO1B3, SESN1, SLC16A1, ABHD10, ITGA3, CD1D, BEX3, ZNF107, SCNN1A, CLEC2B, TRPM4, HOXB6, ID3, NUP133, SH2B3, PRKY, UFC1, EPB41L4B, ODAM, SCGB1D2, MS4A1, CD48,
ZNF395, ARHGAP44, CYP2C8, SFTPC, TGFBI, EIF3E, ARL5A, PTPRZ1, ATP2A2, RBFOX2, HCRT, ZEB1, LAPTM4B, SSR4, TCFL5, UBR7, L1CAM, MTMR1, SPCS3, SIDT1, S100A2, PRAME, CHST15, ZMYND8, GABRE,
PPP2R5C, GPR18, PDCD4, MTAP, MAN1A2, FZD2, ACSL5, PTPRO, GPRC5A, AP3S1, IDH1, FOXF1, BCL11A, B4GALT3, HDHD5, HLA-DOB, CLCA4, MAP2K6, PLK1, PIP5K1A, SLC2A4RG, SERPINE2, USP3, HACD1

Gene set: B3GAT1
beta-1,3-glucuronyltransferase 1. The protein encoded by this gene is a member of the glucuronyltransferase gene family. These enzymes exhibit strict acceptor specificity, recognizing nonreducing terminal sugars and their anomeric linkages. This gene product functions as the key enzyme in a glucuronyl transfer reaction during the biosynthesis of the carbohydrate epitope HNK-1 (human natural killer-1, also known as CD57 and LEU7). Alternate transcriptional splice variants have been characterized. [provided by RefSeq, Jul 2008] (NCBI Entrez Gene Database, 27087)
Link: https://ncbi.nlm.nih.gov/gene/27087
